trichostatin A-4710
Homo sapiens, Harmonizome dataset CMAP Signatures of Differentially Expressed Genes for Small Molecules

Set type: small molecule perturbation
Association: gene-small molecule associations by differential expression of gene following small molecule perturbation
Measurement: gene expression by microarray

Increased expression (99):
TRIM2, IFI6, RTN2, SYT11, CDKN2D, DHRS2, SYNE3, ITPR1, DNAI7, RGL1, SLC17A7, CXADR, ZNF204P, SSBP2, NEK1, CLGN, BMP7, RPL3L, CCDC68, HEY1, PRPH, BAIAP3, GRK5, SLC1A1, THEMIS2,
ZBTB18, GLRX, NME5, RND1, RNASE4, TXNIP, ADD3, SERPINI1, MMD, CD83, DIXDC1, CFAP69, RAB3A, DPYSL4, NRTN, CEP112, ARMCX2, FYN, AKAP12, RGS2, DNAJC12, GLS, ADM, ULBP2, NAP1L3,
RUNDC3B, ST3GAL5, GEM, KIF5C, CDC42EP3, WDR19, STON1, ELOVL4, STXBP1, SERPINB5, ACSBG1, EFNA3, EFNB3, NR6A1, BIRC3, CYP46A1, SIRT4, PADI3, EPOR, AHNAK2, TBXA2R, CORO1A, ZDHHC11, GABARAPL1, SLC30A3,
GLDC, SERPINB9, PIK3CD, GTF2B, TUFT1, SELENOP, NES, RAI2, ZNF10, RAB40B, FKBP1B, NXN, MLF1, FSCN1, ZCCHC24, CCDC88A, CRISPLD2, SH3GL3, CYLD, MAPRE2, ALDOC, LIMA1, MXRA7, KCNH2

Decreased expression (99):
- TMEM212 (transmembrane protein 212)
- TRPS1 (transcriptional repressor GATA binding 1)
- FLT4 (fms related receptor tyrosine kinase 4)
- BCAR3 (BCAR3 adaptor protein, NSP family member)
- TSKU (tsukushi, small leucine rich proteoglycan)
- GTF2I (general transcription factor IIi)
- RASGRP1 (RAS guanyl releasing protein 1)
- MRM1 (mitochondrial rRNA methyltransferase 1)
- AP5S1 (adaptor related protein complex 5 subunit sigma 1)
- EGR3 (early growth response 3)
- NME6 (NME/NM23 nucleoside diphosphate kinase 6)
- INHBB (inhibin subunit beta B)
- ZNF692 (zinc finger protein 692)
- CTDSP1 (CTD small phosphatase 1)
- ADNP (activity dependent neuroprotector homeobox)
- GABPB1 (GA binding protein transcription factor subunit beta 1)
- CBR3 (carbonyl reductase 3)
- BRINP3 (BMP/retinoic acid inducible neural specific 3)
- TRIB3 (tribbles pseudokinase 3)
- SP140L (SP140 like nuclear body protein)
- MCM9 (minichromosome maintenance 9 homologous recombination repair factor)
- BANP (BTG3 associated nuclear protein)
- RRS1 (regulator of ribosome synthesis 1)
- RBM23 (RNA binding motif protein 23)
- ZNF787 (zinc finger protein 787)
- MEPCE (methylphosphate capping enzyme)
- YAP1 (Yes1 associated transcriptional regulator)
- CHKB (choline kinase beta)
- TLCD3A (TLC domain containing 3A)
- TRIM16 (tripartite motif containing 16)
- IRS1 (insulin receptor substrate 1)
- ACKR3 (atypical chemokine receptor 3)
- POGK (pogo transposable element derived with KRAB domain)
- SFMBT1 (Scm like with four mbt domains 1)
- SMYD5 (SMYD family member 5)
- IRX5 (iroquois homeobox 5)
- SRSF4 (serine and arginine rich splicing factor 4)
- CTCF (CCCTC-binding factor)
- GATA3 (GATA binding protein 3)
- SH2D4A (SH2 domain containing 4A)
- DKK1 (dickkopf Wnt signaling pathway inhibitor 1)
- MSL1 (MSL complex subunit 1)
- TOE1 (target of EGR1, exonuclease)
- LMNB1 (lamin B1)
- FJX1 (four-jointed box kinase 1)
- ZNF586 (zinc finger protein 586)
- PHLDA3 (pleckstrin homology like domain family A member 3)
- CBFA2T3 (CBFA2/RUNX1 partner transcriptional co-repressor 3)
- NSD1 (nuclear receptor binding SET domain protein 1)
- VPS54 (VPS54 subunit of GARP complex)
- TMA16 (translation machinery associated 16 homolog)
- CXCL12 (C-X-C motif chemokine ligand 12)
- NR2F2 (nuclear receptor subfamily 2 group F member 2)
- SLC29A2 (solute carrier family 29 member 2)
- SNX15 (sorting nexin 15)
- SOX12 (SRY-box transcription factor 12)
- SMG9 (SMG9 nonsense mediated mRNA decay factor)
- NSMAF (neutral sphingomyelinase activation associated factor)
- SREK1 (splicing regulatory glutamic acid and lysine rich protein 1)
- FOXC1 (forkhead box C1)
- YJU2 (YJU2 splicing factor homolog)
- ZC3H4 (zinc finger CCCH-type containing 4)
- KAT2A (lysine acetyltransferase 2A)
- LRFN4 (leucine rich repeat and fibronectin type III domain containing 4)
- LY6G5C (lymphocyte antigen 6 family member G5C)
- RCC1L (RCC1 like)
- NALF2 (NALCN channel auxiliary factor 2)
- FAAP24 (FA core complex associated protein 24)
- CCND1 (cyclin D1)
- SETD1B (SET domain containing 1B, histone lysine methyltransferase)
- ZHX2 (zinc fingers and homeoboxes 2)
- TCERG1 (transcription elongation regulator 1)
- ERMAP (erythroblast membrane associated protein (Scianna blood group))
- HIRIP3 (HIRA interacting protein 3)
- TRIM8 (tripartite motif containing 8)
- TMEM268 (transmembrane protein 268)
- ZNF668 (zinc finger protein 668)
- FAM30A (family with sequence similarity 30 member A)
- ZNF573 (zinc finger protein 573)
- OR7E47P (olfactory receptor family 7 subfamily E member 47 pseudogene)
- STC2 (stanniocalcin 2)
- ZIC1 (Zic family zinc finger 1)
- GPR87 (G protein-coupled receptor 87)
- AKAP8 (A-kinase anchoring protein 8)
- XBP1 (X-box binding protein 1)
- MAP3K6 (mitogen-activated protein kinase kinase kinase 6)
- KEAP1 (kelch like ECH associated protein 1)
- COIL (coilin)
- KLF3 (KLF transcription factor 3)
- KBTBD4 (kelch repeat and BTB domain containing 4)
- ZFP69B (ZFP69 zinc finger protein B)
- SNHG3 (small nucleolar RNA host gene 3)
- ZNHIT2 (zinc finger HIT-type containing 2)
- UBXN8 (UBX domain protein 8)
- UBTF (upstream binding transcription factor)
- IRF2 (interferon regulatory factor 2)
- ITPKB (inositol-trisphosphate 3-kinase B)
- NRIP1 (nuclear receptor interacting protein 1)
- P2RY6 (pyrimidinergic receptor P2Y6)
